Organism: Homo sapiens
Source: CM4AI KOLF21J CRISPRi Gene Perturbation Atlas, Harmonizome

Up-regulated genes (286):
RGS8, SLC51B, TREM2, ASZ1, DGCR6, GALNT5, PCDHGA9, ZNF491, DCUN1D3, PTGDR2, BTNL2, MUC5B, CACNG3, CSF2RA, RORC, GCGR, CYP2A6, OR5V1, IRGM, OR7C1, ZFP57, PITX2, CPNE6, LRRN4CL, CFAP61,
HAL, KCNU1, NAB2, NUP43, ZNF394, MYL10, PDZK1IP1, UBQLNL, CALHM3, SLC52A1, THRSP, ISLR2, SNAI3, ZNF684, VSX2, IFT74, ANXA2R, YEATS4, GPR173, APOBEC3F, GRM6, STRC, LENG1, FJX1, IL31RA,
PTH2, KLHDC7A, RPS6KA6, UBE2QL1, SAG, TMIGD3, PPIL4, TMIE, OR2AG2, HPCAL4, PCDH8, LYVE1, COL2A1, ZAP70, SH2B3, S100A16, CD79A, GOLM2, SMG8, TTC9B, HPGDS, H3C3, CFAP65, ETFA, H4C15,
FTSJ3, EPB42, SPATA22, SPMIP3, SLC26A9, KLK3, OR10A3, UCN, ACAD8, MVK, ISM2, KLHL41, HINT3, CPLX1, SPATA13, LGALS9, CHST5, PITPNM1, RPTOR, C11orf86, PCDHA7, PANO1, IL4R, GPR150, MRPL55,
ZNF683, FRS3, SETSIP, TMEM190, EPSTI1, LASP1NB, PHOSPHO1, C2orf78, CLEC4E, VEGFB, CHID1, KCNK9, BSX, SIGLEC1, CBLN3, FCN3, CDC20B, STARD9, COPS4, DLX3, RALGPS2, ATP6V0A4, TAX1BP1, THEMIS, FCSK,
IL25, C5orf34, NRN1, ZNF234, SCN2B, PIEZO1, IL17REL, MYEOV, PPP6R1, KCNA7, CLEC1A, IHO1, CD8B2, CXCL1, TMEM31, CCDC7, DSC1, CC2D2A, LYSMD3, FNDC9, COG6, HEATR9, SLC16A11, SLC26A7, FIBIN,
FRG2C, RAVER1, HBZ, CPHXL, ALPG, CORT, PLBD1, CLDN5, GCNT3, CHRM4, SLC45A2, TAF4B, ARC, DMBX1, NEK10, SNX27, PCDH18, EHD3, CFAP97D2, BEX1, GLUD2, PLEKHH1, OR51M1, SMIM35, PAX7,
EIF4EBP1, ZFPM2, LIPC, CFAP141, CLCF1, MUCL3, ZNF354B, UBE2K, METTL14, OR4D10, RNF170, PODN, SPDL1, MTNR1B, SPNS3, ZNF609, LRCOL1, RSPO3, RCN3, AKNAD1, ZIC4, ALDH3A1, COL8A2, PRSS21, PIWIL1,
TINCR, FAF2, ITIH2, TKTL1, EDN3, CLCNKA, TRAPPC1, SUN3, TMIGD2, MIDN, BOD1, RTKN2, ODAPH, SLC35D2, NDST4, C3orf80, SLC46A2, GHRH, AQP11, CLEC18B, SLC22A9, TPTE, SPATA9, PRB4, DTHD1,
LYPLA1, MAP3K8, KCNK4, TMEM176A, ANKRD33, RGCC, STAP1, LMO1, NR1H4, AJAP1, RANBP2, GJB7, RASSF10, NOX1, BPIFB2, RBP3, TBX20, STAR, CST4, TAF7L, ALDH1L1, AHI1, WFDC11, PAX8, MND1,
GIMAP4, CLASP2, POM121, WNK1, TBXA2R, PRB3, FAM153A, MS4A13, KCNIP3, SLC25A39, PTPN7, SIRAL2, GPX5, AKR1B15, KISS1, POU4F3, APOB, ABCG5, RASAL3, KCNK15, CPHXL2, H2BC1, SRI, PADI1, ADTRP,
SKOR2, C4BPA, FAM90A1, SDR42E2, RPL4, KLHDC9, IFTAP, C13orf46, CCNB1IP1, DIRAS3, FXYD3

Silenced gene: TLE5
